# pulmonary sarcoidosis DOID-13406 human GSE19976 sample 764

Organism: Homo sapiens
Source: Enrichr library Disease Perturbations from GEO
Set type: genes differentially expressed in disease samples or models against controls
Resource: http://www.ncbi.nlm.nih.gov/geo/

Up-regulated or higher (339):
ACP2, ACP5, ADAMDEC1, ADGRE2, ADGRG7, AIF1, AIM2, ALOX15B, ANKRD22, ANPEP, AOAH, APOC1, AQP9, AREG, ARHGDIB, ARPC1B, BCL2A1, BIN2, BIRC3, BPIFA1, BTK, BTLA, C1orf162, C1QA, C1QB,
C1QC, C1R, C1S, C2, C3AR1, CAPG, CASP1, CCL18, CCL19, CCL2, CCL20, CCL3, CCL5, CCN1, CCR7, CD14, CD163, CD180, CD2, CD209, CD226, CD274, CD37, CD3G, CD48,
CD52, CD53, CD68, CD69, CD79A, CD84, CD86, CFB, CGAS, CH25H, CHI3L1, CLEC10A, CLEC4A, CLEC4E, CLEC6A, CLEC7A, COL1A2, COL3A1, COL6A3, CORO1A, COTL1, CPVL, CR1, CSF1R, CSF2RA,
CSF2RB, CST1, CSTA, CTSZ, CXCL10, CXCL11, CXCL13, CXCL16, CXCL2, CXCL9, CXCR1, CXCR2, CXCR4, CYBA, CYBB, CYP1B1, CYP24A1, CYP27A1, CYP27B1, CYSLTR2, CYTIP, DCSTAMP, DNASE1L3, DOCK2, DOK2,
EGR1, EGR2, EMILIN2, EMP3, EPSTI1, EVI2B, F13A1, F2RL2, FADS1, FADS2, FAM111B, FAM78A, FBP1, FCER1G, FCGR1CP, FCGR2A, FCGR3A, FFAR2, FGD2, FGFBP1, FGR, FOLR2, FOS, FOSB, FPR1,
FPR2, FPR3, FYB1, GBP5, GDA, GGTA1P, GMFG, GPNMB, GPR183, GPRIN3, GRN, GSDMC, GSTM1, GZMA, GZMK, H1-5, H2BC14, HAVCR2, HBA1, HBB, HBG2, HCK, HCLS1, HCST, HLA-DMB,
HLA-DOA, HLA-DQA1, HLA-DQB1, HLA-DQB2, HLA-DRB4, HLA-DRB5, HMOX1, HSD11B1, ICAM3, IDO1, IFI30, IFITM1, IGHA1, IGHD, IGHG1, IGHG4, IGHV3-23, IGHV3-48, IGK, IGKC, IGKV3-20, IGLJ3, IGLV6-57, IGSF6, IL10RA,
IL1R2, IL2RA, IL2RG, INPP5D, IRF1, IRF8, ITGAL, ITGAM, ITGAX, ITGB2, JAK3, JUNB, KCNA3, KCNAB2, KMO, KYNU, LAPTM5, LCP1, LCP2, LGALS2, LHFPL2, LILRB1, LINC00339, LOC285847, LOC344967,
LOC653653, LPXN, LTF, LY86, LY96, LYN, MAN2B1, MARCHF1, MCOLN2, MCUB, MIR142, MIR147B, MIR155HG, MIR24-2, MKI67, MMD, MMP10, MMP12, MMP9, MNDA, MPEG1, MPP1, MRC1, MS4A6A, MSMB,
MUC13, MUC5B, MYO1F, MYO1G, NCF1, NCF2, NCF4, NCKAP1L, NLRC4, NPL, NR4A3, NTS, P2RY10, P2RY13, P2RY8, PARVG, PDCD1LG2, PI15, PI3, PIK3AP1, PILRA, PLA2G2D, PLA2G7, PLAU, PLBD1,
PLEK, PRDM1, PSTPIP2, PTGDS, PTPRC, QPCT, RARRES1, RASSF2, RASSF4, RGS1, RGS18, RGS2, RNASE6, RND1, RNU1-28P, RRM2, RUMY1, S100A8, S100A9, SAA1, SAA2, SAA4, SCFV, SCIMP, SELL,
SELPLG, SERPINA1, SERPINA3, SERPINB3, SERPINB4, SERPINE1, SFRP4, SH2D1A, SIGLEC10, SLA, SLAMF6, SLAMF7, SLC15A3, SLC16A6, SLC1A3, SLC26A4, SLC2A6, SLC31A2, SLC7A11, SLC7A7, SLCO2B1, SNHG28, SNX10, SOCS3, SOD2,
SPI1, SPINK5, SPON1, TAGAP, TAP1, TASL, TBXAS1, TCN2, TF, TFEC, TFRC, TGFB1, TGFBI, THBS1, THBS2, THEMIS2, THY1, TIGAR, TLR8, TM6SF1, TMEM176A, TMEM45A, TNFAIP2, TNFAIP6, TNFRSF1B,
TNFRSF9, TOP2A, TRAT1, TREM1, TRPV2, TTYH3, TYMP, TYROBP, UBD, VMO1, VSIG1, XCL1, XCR1, ZFP36

Down-regulated or lower (260):
AADAC, ABCA5, ABCA9, ACADL, ACAN, ACOXL, ACTG2, ACTN2, ADAM20P1, ADCY10P1, ADGRB3, ADGRL3, ADGRV1, ADHFE1, AGBL1, AGER, AKAP6, AMY2B, ANGPT1, ANKRD20A1, ANKRD20A12P, ANKRD36, ANKRD36B, ANO5, AOPEP,
ARHGEF26, ASB5, ATP13A4, AZGP1, BCHE, BRINP3, C6orf58, CAP2, CASQ2, CCDC146, CCDC190, CCDC81, CDC20B, CDHR3, CEACAM5, CFAP43, CFAP44, CFAP47, CFAP53, CFAP54, CFAP70, CHAD, CHIAP2, CHRM3, CLCA1,
CLDN18, CLEC3A, CLHC1, CNTN3, CNTN6, CNTNAP3, COL12A1, CPB2, CPLANE1, CRISP3, CRYAB, CTAGE8, CYP2B7P, CYP4Z1, CYTL1, DCDC1, DDX3Y, DES, DHRS9, DMD, DNAAF1, DNAH10, DNAH11, DNAH12, DNAH2,
DNAH3, DNAH5, DNAH6, DNAH7, DNAH9, DNAI1, DNAI3, DPY19L2P1, DRC1, DST, DTHD1, DYNC2H1, EDIL3, EDNRB, EFHC1, EIF1AY, ELAPOR1, ENPP1, EPB41L5, EPHA7, F11, FAM216B, FAM227A, FGFBP2, FHL1,
FILIP1, FLACC1, FLJ16734, FLJ36840, FLJ45950, FOXP2, FREM2, FRMPD2B, GALNT5, GCNT4, GPM6A, GPM6B, GYPE, H19, HAPLN1, HHIP, HSD17B13, HSD17B6, HYDIN, HYDIN2, IGSF10, KCNT2, KDM5D, KHDRBS2, KIF27,
LIFR, LIMCH1, LINC00312, LINC00472, LINC00597, LINC00965, LIPH, LMOD1, LOC100130428, LOC100131131, LOC100131581, LOC100288974, LOC100506990, LOC100508226, LRP2, LRRC36, MAP1B, MDH1B, MIR145, MIR218-1, MIR224, MIR29B2, MIR30C2, MIR570HG, MLPH,
MROH9, MS4A15, MS4A8, MTCL3, MTURN, MUC15, MYH11, MYL2, MYOC, MYOCD, NBEA, NCKAP5, NEB, NECAB1, NEGR1, NEK5, NELL2, NPNT, NRG4, OR2A1, OR2A4, OR5P2, OVCH2, PACRG, PALS2,
PDE1C, PDE5A, PDE8B, PEG10, PKHD1L1, PLCB4, PLEKHH2, PLN, PPP1R3C, PRB1, PRB3, PRB4, PRH2, PRKG2, PRO2012, PRUNE2, PTBP2, PWAR6, RANBP17, RBP4, RNU5A-1, ROS1, RP1, RPL23AP32, RPS4Y1,
RSPH10B, RTKN2, SCEL, SCGB3A2, SCN1A, SERPINB11, SFTPA1, SFTPA2, SFTPB, SFTPC, SLC22A3, SLC23A1, SLC25A27, SLC6A4, SLC7A2, SLCO1A2, SLITRK3, SLITRK6, SLN, SNORA20, SNORD109A, SNORD116-14, SNORD116-20, SNORD116-21, SNORD116-22,
SNORD116-24, SNORD116-29, SNORD116-5, SNORD13, SNORD64, SORBS1, SOSTDC1, STARD9, SYNE1, SYNPO2, TAS2R31, TAS2R4, TDRD3, TFF3, TMEM212, TNNC1, TOX, TSGA10, TTLL7, TTN, TXLNGY, UGT2A2, UGT2B7, USP9Y, UTY,
VEPH1, WDR93, WIF1, ZBBX, ZDBF2, ZFY, ZNF385B, ZNF487, ZNF704, ZSCAN31

Study: GSE19976
